RAD51
Homo sapiens, Harmonizome dataset LINCS L1000 CMAP CRISPR Knockout Consensus Signatures

RAD51 recombinase. The protein encoded by this gene is a member of the RAD51 protein family. RAD51 family members are highly similar to bacterial RecA and Saccharomyces cerevisiae Rad51, and are known to be involved in the homologous recombination and repair of DNA. This protein can interact with the ssDNA-binding protein RPA and RAD52, and it is thought to play roles in homologous pairing and strand transfer of DNA. This protein is also found to interact with BRCA1 and BRCA2, which may be important for the cellular response to DNA damage. BRCA2 is shown to regulate both the intracellular localization and DNA-binding ability of this protein. Loss of these controls following BRCA2 inactivation may be a key event leading to genomic instability and tumorigenesis. Multiple transcript variants encoding different isoforms have been found for this gene. [provided by RefSeq, Aug 2009] (NCBI Entrez Gene Database, 5888)

Link: https://ncbi.nlm.nih.gov/gene/5888
Set type: gene perturbation
Association: gene-gene associations by differential expression of gene A following perturbation of gene B
Measurement: gene expression by L1000 assay

Increased expression (249):
CHP1, SERPINF1, MAGEA3, MGP, SCD5, CFD, NFKBIE, CXCL8, APOD, GPNMB, BCHE, SNAP25, SERPINA3, CCL20, ADH1B, CFH, SRPX, CFB, PRKAR2B, C3, CHRDL1, COL15A1, LCN2, PMP22, CES1,
PLTP, MLLT11, ASPN, STC1, MAF, DCT, CASP10, CD163, CXCL1, ARHGEF40, SORBS1, ROBO1, BEX1, HSPB8, OPHN1, SFRP1, BEX4, DCN, RNASE1, MX2, DES, PDGFRL, MAOA, MYH11, SYNM,
CILP, GREM1, NRCAM, G3BP1, TMEM158, NCAM1, CSGALNACT1, WFDC1, CDC42SE1, PLN, SEMA3C, SNX10, TCIM, PEG3, ABCA8, RNF144A, SORD, DLK1, XAF1, THBS2, SPARC, FASN, C1S, NID2, SMS,
FN1, NID1, TLR4, GPRC5B, DAAM2, PDGFRA, TNFAIP3, CD36, TM4SF4, CTSK, PDCD4, C7, OAS3, F13A1, CLU, ZSCAN18, KYNU, LMOD1, MORC4, CNTN1, IFI6, MAGEA12, S100A9, LAMA2, RELN,
TNS1, ACTG2, S100B, COL4A5, FABP4, ADGRG2, PLIN2, TCEAL9, MAPKAPK5, SRPK1, ANXA4, AGR2, OAS1, PPP1R1A, PLAT, MPDZ, DMXL2, LAMA4, UPK1B, MAOB, ARHGEF6, FGL1, DDR2, IL1B, C3AR1,
NOTCH2NLA, ZFPM2, VSIG4, LAMP5, HLA-DRB1, RPS4Y1, COLEC12, FCGBP, TMT1A, QKI, ADAMDEC1, NAV3, FGF13, TENT5A, MITF, RAMP1, NPM3, SLC26A2, PLP1, SNAI2, LGALS3BP, OAS2, SOD2, TSPAN8, GAS1,
EFEMP2, MAN1C1, RIPK2, NCKAP1, SERINC5, REG1A, STAT5A, MS4A4A, CCL8, GFPT2, LEF1, NRN1, ARHGAP15, CSTA, NPAS2, IFI44L, SERPINA5, SERPING1, MXRA5, C1R, ARHGAP29, PBX1, HLA-DRA, PLA2G2A, C1QB,
FXYD6, HAL, FAM8A1, ANGPTL2, PIP, HERC5, TSPYL5, RGS2, IGFBP1, KAT2B, CAV1, CD4, DUSP5, AHNAK, GPX2, COMT, SMTN, PDZRN3, AEBP1, TCN1, CNN1, TYR, HSPB6, PIR, DEFB1,
COL1A2, DUSP4, CCL2, FCGR2A, CENPU, INSM1, IFI27, ITIH5, MOXD1, NEAT1, TIMP4, LOC105375355, CCR1, MAFF, SVEP1, ISG15, GPX3, CXCL10, GPRASP1, TMX4, RSAD2, AGTR1, CTNNB1, FADS1, SERPINB2,
CAMK2N1, EPCAM, AKAP12, KLHL21, OLFML2A, BTG2, CD74, CELF2, FYB1, ARHGAP6, AOC3, S100A8, SLC25A24, IER5, TOB1, ATP2B2, MEIS1, MX1, RRAS, UBE2L6, MS4A6A, TNC, BCL2A1, HMGCS1

Decreased expression (250):
SIRT3, SCGB1D2, PAK1, CA2, ADI1, KRT14, STC2, SERPINA1, CHI3L1, SLC38A1, SCGB2A1, PGAM1, E2F2, BBOX1, OXA1L, IMPA2, PRR7, NPR3, CCN2, GJA1, MAP7, ANXA3, HSPH1, AUTS2, SCGB2A2,
DNTT, ANKRD10, TOX, CRYBG1, SLC2A5, ID3, DDX10, APEX1, SDC1, KRT17, SLC7A11, KRT16, TLE4, GRIA2, CIAO3, PAWR, HERPUD1, SERPINB5, ENOPH1, FOXG1, ARPP21, IFITM2, ANO1, BANK1, SLC47A1,
CHST15, IFITM3, PRMT1, PGGHG, AREG, DAD1, ZBTB35, KRT6B, SMCO4, INHBB, ORC1, SLC33A1, PRR16, PDIA6, LY6H, UGT2A3, H2AC6, DMTF1, CDH13, EIF4A1, GSTT1, NRGN, GSTP1, U2AF1, CDC42EP3,
GTPBP8, BCAT1, SMPDL3B, COG7, SCNN1A, PPFIA1, HNRNPD, H1-0, KBTBD11, SC5D, SLC17A3, TACSTD2, COXFA4L2, TPBG, FOLR1, IFI30, KRT5, CDC20, OAZ1, CDS1, PITX2, PCDH8, ID1, THAP9-AS1, SFTPB,
CRABP2, PPP1R16B, ALCAM, PRMT5, P3H2, EZR, TXNDC9, PLXNA2, COL8A1, KCNK12, NARS2, ATP8A1, ACTB, PTPRE, RCBTB1, PXDN, EIF2AK3, WBP4, GRB14, GARS1, ACADL, RYR1, CDR2, TEAD4, HIGD2A,
CRLF1, SLC13A1, ESM1, EEF1D, ACTA1, COL4A3, VPREB1, LRP2, GOT1, S100A2, KRT6A, TRIM5, CCDC198, FBXW7, ENO1, SLC25A6, ADAM12, NSDHL, CAPNS1, MYL6B, ARHGEF7, NXN, PCBP2, MEF2C, NMU,
EIF3F, PTTG1IP, RETREG1, ABCC3, PKP2, RTN4, CLEC2D, HMOX2, CHAC1, HMGCS2, APBB2, RCBTB2, MET, ANXA5, EIF3K, RPRD1A, SH3YL1, LOX, CCNC, CALML4, CEMIP, GANAB, CD200, COX7A2L, KANSL1L,
SEC31A, TMEM41B, MSLN, POLR2I, FKBP11, HSPA8, ABCB1, DNAJB9, DDX41, RAPGEF4, SHISAL1, MRPL19, NDNF, EFR3A, CTSZ, GPX1, DNAJA3, CNN2, LPCAT1, CYB561, NDRG1, PFKP, LIG4, PRPF31, SSR4,
RAP1GAP2, NRBF2, ZNF395, STK17A, ITGBL1, ODC1, ATP6V0D1, POLR2L, TPP1, USP11, IL21R, TLK2, NHP2, UGT2B17, TPI1, BDNF, LRIF1, OSBPL10, PKM, ZNF675, DSC2, MRPS7, GORASP2, RIT1, ERG,
YWHAQ, PACSIN2, L1TD1, EGR1, SSR2, PUF60, SNX5, GSAP, PPT1, SPIN1, PPBP, CLIC3, UBE2E3, YIPF5, TMA16, UGT8, SYNJ2, BCL11A, SEC13, SLC22A11, MAN2A1, SH3TC1, COMP, FASTKD1, PMM2
